Organism: Homo sapiens
Source: CM4AI KOLF21J CRISPRi Gene Perturbation Atlas, Harmonizome

Up-regulated genes (235):
ABCB1, ACE2, ACER1, ACTL7A, ADAM29, AGAP2, AGTR1, AKR7L, ALOXE3, ANKH, ANKRD54, ANKRD62, APLNR, APOC1, ART1, ASB11, ATP5MC3, ATP7A, AVPR1B, AZU1, BEX2, BNIP5, BRD3, BRDT, BTBD8,
C11orf87, CACNA1F, CACNA1S, CARMIL3, CCDC163, CCDC42, CCDC83, CCR6, CD34, CD8A, CDC40, CDK2, CERK, CES4A, CIMAP1D, CLCN1, CLEC19A, CNR2, COPRS, COPS3, CORO6, COX7A1, CTAGE4, CYP21A2, CYP2D6,
DDC, DEDD2, DGAT2L6, DMP1, DNAAF1, DNAI2, DPEP2NB, DUSP5, DVL2, DYNLL1, DYNLT1, E4F1, EDDM3B, EIF4A1, ELOVL4, ENPP6, EPHB1, ERAP2, FAAH2, FABP9, FAM86B2, FAM90A11, FDXR, FMOD, GALE,
GALNT5, GC, GGN, GIPC3, GNA15, GPBAR1, GPD1, GPR132, GPR183, GPR4, GPR52, GPR83, GPRC5A, GZMM, HACL1, HIGD2B, HK3, HLA-DPA1, HMGB1, HMOX2, HORMAD1, IFNK, IGSF10, IHO1, IL10RA,
ITGB7, KCNA6, KIF20A, KLHL6, LAG3, LAMP5, LEF1, LGALS2, LIPH, LOC124901449, LRRC31, LRRC43, LTB, LURAP1L, LY6H, LYSMD4, MARS2, MAS1, MEP1A, MERTK, MUC13, MUSK, MXRA5, MYBPHL, MYO1H,
NACA, NCAPG2, NEK8, NELL1, NEUROD4, NHLH1, NME9, NMT1, NPIPB8, NPIPB9, NRN1, NTSR1, NUTM2A, OFD1, OPRL1, OR11G2, OR2A7, OR52E5, OR5V1, OR8H1, OR9H1, ORM2, OXGR1, PADI6, PAX1,
PBX4, PCDH12, PDCD1LG2, PEBP4, PFN4, PGAM4, PKP1, PLCG2, PLVAP, POU2AF2, PPP1R2B, PRSS54, PSTPIP1, PTCRA, PXDC1, QRFP, RAB24, RAD21L1, RAX, RCVRN, RD3, REN, RHOD, RNF113B, RPL21,
RPL31, RPL34, RPS5, RUFY4, S100B, S100P, SCART1, SCD5, SEMA3C, SHE, SIGLEC15, SIM2, SLC25A52, SLC2A7, SLC39A6, SLC45A2, SLC4A10, SMIM22, SNAI2, SPACA4, SPDYE12, SPHKAP, SPMIP10, SRL, SSTR5,
STKLD1, STPG3, SVOP, SYNGAP1, SYTL4, TAS1R1, TBC1D2B, TBC1D5, TDRD12, TET3, TIMM9, TMEM132C, TMEM176A, TMEM258, TMEM71, TRIM42, TRIM67, TSPAN32, TTC39A, UBC, UBE2D1, UBE2L5, UBE2U, UMODL1, UNC13C,
UPK3A, VAT1L, VWA3B, YY2, ZAR1L, ZBED4, ZC3H12D, ZC3H6, ZCCHC9, ZPBP

Silenced gene: PDE6G
